# CCDC113

Organism: Homo sapiens
Source: Harmonizome dataset CM4AI KOLF21J CRISPRi Gene Perturbation Atlas
Set type: gene perturbation
Association: gene-gene perturbation associations by differential expression of gene A following perturbation of gene B
Measurement: gene expression by RNA-seq

coiled-coil domain containing 113.  (NCBI Entrez Gene Database, 29070)

Increased expression (257):
FAM3D, TMEM176A, TNFSF15, SLC25A41, EPB42, KCNJ8, PAX6, ASB17, DIRAS2, RFPL2, RFPL3, PTGFR, NANOS3, PLIN1, CD200R1L, TBX20, ZNF582, SLC6A18, LURAP1L, SLC5A9, WDR87, AKAP14, ZNF492, GPR52, IZUMO3,
KLRK1, RGL4, PTGER1, PLXNA2, PODNL1, SPACA3, PRR27, RTP4, PRDM1, GAD2, LEP, ERAP2, CHTF8, FXYD2, HLA-DPA1, VCX, LGALS2, LRRC10B, CPB2, OR6A2, CRIP1, F2, PLK5, TMEM121, GNRH2,
TMEM200C, HYPK, CYP26A1, CD22, SPATA31G1, HJV, EOLA1, CCN6, SMIM36, SQOR, ELFN2, ARX, PTH1R, ZNF726, SAPCD1, LDB3, SPDYE9, TUBB8B, MUCL3, CIMIP2B, CIMAP2, SPMIP9, LOC114841035, SMIM42, LOC124902436,
CFAP97D2, H4C12, TMEM238L, SERTM2, H2AC19, ZNF222, STMN4, ATP2B3, OVOL1, CCR3, GKN2, TLR7, GGACT, CXCL14, NR1I3, SCN10A, TNFRSF14, PNLIPRP1, RGS21, UTS2, RBM44, TMPRSS6, RDH8, DOK2, XKR3,
LY6H, GATA1, SLC22A8, MROH5, NPIPB7, FGFBP2, OOSP1, CPED1, KLHL41, OR56A4, POF1B, SYNE3, THTPA, AQP3, GCOM1, CYP4F22, CD53, TTC9B, DRD3, DRD5, OXGR1, RGS11, GAGE10, NUTM2A, ADIRF,
ACKR2, OR1B1, HSPB9, HSPB2, OR3A3, MPZL2, ALAS2, SLC25A52, TMEM132D, PCDHGA2, MUC13, CHI3L2, TRIM7, CLEC1A, EFCC1, NMBR, IGIP, OTP, HPGDS, ZNF831, GOLGA8J, GOLGA8K, GSDMA, BCL2L15, CTSO,
SDS, HOPX, P2RX3, PATE4, C8orf89, KLK11, CFAP47, HLA-DQA1, TH, HTR1B, GDPD3, TPTE2, CHST5, TMEM86B, DBH, CARNS1, PTCRA, PIK3C2G, VTCN1, PIK3R6, ETS1, NEU4, PRAP1, TRPM5, NPC1L1,
RNF222, ALLC, ACAN, APOA1, ZNF648, ZNF404, AMER2, TRAF3IP3, ANXA8, ASCL2, APOL4, SPNS3, IFNK, SLCO1C1, NRBP2, HIGD1B, NIBAN3, PKIG, GPM6B, WDR76, KIF18A, PF4, PPARGC1B, RSPO4, FRS2,
PRPF18, DCDC2C, TOR1B, ADAMTS19, E2F5, GEMIN4, TMBIM6, FAIM, RFC3, MPZL1, PTGER4, IGSF5, ESCO1, SEPTIN5, DTNA, GDNF, TEKTIP1, SOD1, ACOX2, CFAP53, CCDC148, MINAR2, STK31, GPX2, ADAMTS15,
GABRR2, STARD5, IGFBP3, ZNF442, FBLN7, ARHGEF15, USP15, DZIP1, INPP5D, MICA, TFCP2, PARL, GPALPP1, RBP5, RAVER2, SLC71A2, CCT5, PAICS, PCNX1, BRCA2, PLCL2, SDAD1, RAB39B, SLC35F3, GTF2IRD2B,
IMMP2L, ZNF212, R3HDM2, BUB1B, SPEG, PLEKHA8, RAB2A

Decreased expression (113):
SULT6B1, CYP3A7, TNN, PIH1D2, S100Z, CDHR4, SLC47A2, SLC13A5, CDH10, OPLAH, BEST2, PCTP, PCDHB12, NPIPA2, PHYHIPL, SPX, SHISA3, SYNPO2L, LAMP3, HES4, NTSR1, SCN2A, FAM167A, DRD4, RUMY3,
DERPC, SPHKAP, TMOD1, NSG2, BORCS6, AOC2, PLAAT4, C1orf105, MYH7B, CCNI2, INCA1, RBM24, CD200R1, ABO, ITGA11, EPHA10, LMNTD1, TEX11, APLP2, GPSM3, HELQ, SLC25A20, ZNF823, TIMM8A, SH3GL1,
KAT2A, MTMR9, TRABD2B, MORN2, SLC7A11, H3-3B, PPP2R1B, TMTC1, ERCC5, NOL7, DHDH, EIF2S1, MADCAM1, PCDH20, VAMP2, FAT1, POFUT2, ESCO2, EWSR1, TPRG1L, ARMH4, MICAL2, HSD17B8, SCAPER, TDG,
CLCN6, CHAC2, NPW, ANKRD13B, CCDC33, NANS, ZDHHC23, LAMC3, CTSC, MIDEAS, FUT2, BSG, ZNF770, VARS2, SCN4A, PSMD2, MAD2L1BP, AXL, ZNF142, ACD, SBNO1, BAD, ANKDD1B, TBKBP1, EVC2,
ZNF480, ATF7IP2, ZNF213, FASTKD2, ICOSLG, H2BC15, RPL13A, DET1, XBP1, CDC26, ATAD3A, LDAH, PABIR3
